# AA-62-XS38_1uM

Organism: Homo sapiens
Source: Harmonizome dataset NIBR DRUG-seq U2OS MoA Box Gene Expression Profiles
Set type: drug perturbation
Association: gene-drug perturbation associations by differential expression of gene following drug perturbation
Measurement: gene expression by RNA-seq

Dose=1uM, Thioridazine, Dopamine D2 Antagonists targeting DRD2 (Novartis, 5452)

Increased expression (2):
PPDPF, CD300A

Decreased expression (1):
- RAP2A (RAP2A, member of RAS oncogene family)

Link: https://pubchem.ncbi.nlm.nih.gov/compound/5452
